Activin-A-Induced Tr1-Like Regulatory Conventional GSE95820 1
Homo sapiens, Enrichr library RNAseq Automatic GEO Signatures Human

Study: GSE95820
Set type: genes differentially expressed between conditions of a GEO RNA-seq study

Up-regulated or higher (250):
KRT7 PTP4A3 NBPF10 RP11-484L7.2 H2BC19P TET2 CISH WARS1 TFRC RP5-1022E24.6 RP11-382D8.5 PTPRK IFNG ICOS APOBEC3H EPOP INO80B-WBP1 RP11-1012A1.4 EBI3 IL17REL IGHV4-34 RPS3AP40 APOBEC3C CBS CIITA
MAD2L1 TUBA1C POLD3 ARPC4-TTLL3 AP000295.9 TNFRSF8 TNFRSF4 FAM153CP TNFSF4 ENTPD1 RP11-463D19.2 ZFHX2 IGLV1-44 RP11-235E17.2 PIP5K1A IL22 PLAAT3 SNRPEP2 THAP12P7 RP11-613M10.9 RP11-274B21.13 SYT11 IGKV3D-11 RP11-553L6.3 ARG2
CREB3L1 RBM44 GZMB BMAL2 ACSM1 OSM PALM2AKAP2 FHAD1 MTHFD1 AGRN APOF QTGAL SLC16A1 SMG1P1 ARHGAP23 FMOD PARD3 YBX1P2 POLE2 EVC DDI2 AC006014.7 TNFSF15 AC092881.1 TSR1
ETV7 PCNA MAP3K8 GFAP SRGAP2 KIFBP HSF5 OIP5 DUSP5 CLSTN2 CORT EIF1AXP1 FAT4 IL12RB2 RP11-330H6.5 JAKMIP1 PRICKLE1 RFTN1 F5 IGSF11 ADAMTS3 CCND2 FAS AC009950.1 IGSF22
NANOGP1 IL13 TNFRSF18 FGFR1 VWA7 RAB43P1 NPM1P23 ACKR4 KPNA2 ZSCAN31 MICAL2 RP11-266L9.6 SLC43A3 RNF207 ANKRD33B MTHFD2 CTD-2132N18.3 DUT IGFL4 RAD51C HSFX2 MAST2 CCDC141 PFN1P8 RERG
H1-2 COL6A1 DCAF12 PDGFRB MB SLC5A3 UBE2SP1 CNTF BHLHE40 CLPB SIX4 RP11-383G6.4 AURKA HTR2B RP11-438J1.1 CH17-64J14.4 IL2RA CENPO NETO2 C8orf88 CTC-429P9.4 PKD2L2 TAGLN2P1 TCF19 SENP3-EIF4A1
XPOTP1 INTS4P1 PLAGL2 RP11-73M18.2 HSPE1P3 AL049829.1 HNRNPA3P2 DGKZP1 PDPK2P RP11-467H10.1 DLX4 ANKRD20A4P URGCP-MRPS24 IRF4 G0S2 CHST2 CLNK SAMD9 LY75-CD302 SMIM11 NME1 TNIP3 CSF2 GMNN CPPED1
MSH4 GOLGA6L3P RP11-512M8.5 AL109923.1 PAICS SMG1P4 RP3-461F17.3 RUMY3 PLAC9 SKA3 ILDR2 ESCO2 CTD-2574D22.6 EXO1 DENND3 AC006011.4 DMC1 YWHAE GZMH PRDX3 HNRNPA3P6 SLC25A5P1 CPS1 PGAM1 ROPN1L
CDC25A PKM SRCIN1 ATAD5 RIBC2 RP11-123K3.4 RP11-665C16.9 LSM12P1 NUTM2A RP11-458D21.5 LINC03042 TPO GCOM1 HSPD1 PDLIM4 DSTNP2 RP11-677N16.1 TUBA1B SMG1P6 RP11-486A14.1 C11orf65 BTBD7P1 RP11-146B14.1 IKZF4 RNASEH1
DRC10 LINC01347 RAC1P2 GRIK4 FOXP3 ARAP2 BCL2L1 NFIL3 ARHGAP39 BLTP3B RAB40A RP13-582O9.6 HNF1B VSTM4 TMPRSS12 PVR RHEBP2 RAMP1 BRCA2 CTD-2165H16.3 CKS2 AC010547.9 ARHGAP10 CIP2A PCDHB13

Down-regulated or lower (250):
C19orf18, WNT2B, IGHA1, OR2H2, KLRC4-KLRK1, COL23A1, HECA, RASA4B, TBX1, SAPCD1, AL928654.7, RP11-56M3.1, AC007192.4, TLR9, SPNS3, RP11-311P8.2, UGT8, NPTXR, PPFIBP2, MTCO1P1, CES1, AC245100.1, AC090498.1, FBXL22, HYDIN2,
CTB-63M22.1, FTH1P22, RASGRP2, RP11-77K12.1, ARSJ, CTD-2369P2.12, GIMAP1, PYURF, RP11-294O2.1, AC018755.18, ASTL, MARCO, LLNLF-176F2.1, GRAP, PNMA8B, AC110615.1, BEX2, COL8A2, PECAM1, ZNF395, AMIGO3, ZNF766, LOC102724560, RNF103-CHMP3, LGR6,
PEX13, HAGHL, WBP1, RHCE, TEX22, WNK3, SPDYE9, ZNF606, HSFX1, ZNF791, RP11-1280N14.3, RPSAP15, FGD5, GAPT, RP5-1187M17.10, HEY2, RP4-669L17.8, RP11-15K19.2, TXNRD3, MTARC1, RPL13AP5, AXIN1, VXN, B3GLCT, RP11-114F3.5,
ARHGAP8, AC104057.1, TLCD4, DBP, PDK4, CCL18, HBB, STMN3, VCPKMT, PCMTD2, CHURC1-FNTB, UBLCP1, IRF2BP1, SPMIP8, ZNF555, ZNF571, RP11-691N7.6, C1orf162, SULT1A3, MCEMP1, TTPA, RIMBP3C, GCK, APOC1, ZNF430,
AC009060.1, LINC00266-2P, MMP2, IGLV5-45, JAZF1, RP4-777O23.3, EPX, GRM1, ZSCAN18, FCGR3B, HLA-DQA2, CSF3R, AC013470.6, CEP68, ITGB1P1, SARDH, IGFL2, ARHGEF28, ESPN, CD302, SMURF2, C3, ZNF629, BOK, RAB25,
ADAMTS10, RP4-756H11.5, ARHGEF37, ADAMTS7P1, TPT1P9, EPB42, MMP7, ZNF347, P2RY13, SLU7, PAXX, APOE, BLOC1S5-TXNDC5, WNT9A, MUC5AC, COL1A1, SGK3, PITPNC1, S100B, PGBD3, TC2N, AC009065.1, RP11-1180F24.1, MMP15, SEZ6L2,
EEF1A1P5, CTD-2550O8.5, PLPPR2, C18orf32, RP11-578F21.6, AC009487.6, SOX8, TMIGD2, HBA1, MLPH, TNNT1, CFD, TUBD1, IGKV3D-15, SLC12A3, MAN1C1, ABRAXAS1, ANKK1, ZNF284, SAMD8, C6orf52, LRRN1, MEGF6, HINT3, SLC11A1,
RP11-305M3.2, IGLC1, CCDC17, ZNF181, THAP7, TMEM204, PPIAP22, CXCR5, MS4A7, AC007875.2, OLR1, CTD-2666L21.2, PCDHA5, ATG10, ZNF502, SEMA3B, MUC3A, NR1D2, CSPG5, SUGCT, PDCD4, CD14, ZNF420, PLEKHB1, C1orf210,
LTC4S, C17orf107, ASMT, ANKS3, SLC25A27, CTD-3214H19.4, SERPINA1, ALOX5, ACP4, CITED4, CHRFAM7A, APOC4-APOC2, GTF2IRD1P1, FAM117B, MSR1, AC007325.4, FMNL2, PP2D1, ZNF815P, OLIG2, PDGFD, APBA2, TMEM191A, IGLL5, ZNF44,
PPT2-EGFL8, KDF1, HNRNPA1P50, AC136289.1, RP11-162P23.2, TMEM267, RP5-1021I20.4, GNGT1, AK5, AIFM3, LRATD2, ASPDH, MFGE8, GLRXP3, PDE4DIPP4, SPDYE11, ZNF853, ZNF404, TMOD4, SIRT1, HBA2, NME3, BTBD8, AC009245.3, PELI2
